Silenced gene: ZNF236
Species: Homo sapiens
Database: CM4AI KOLF21J CRISPRi Gene Perturbation Atlas, Harmonizome

Up-regulated genes (299):
SPATS2L, POLR3GL, BAHCC1, PM20D2, NOTUM, TSPAN9, CIBAR2, ZNF804A, ABRA, MAMLD1, MS4A6E, CFAP36, PRKACG, SAG, KCNK7, ADNP2, COX7B2, PRR35, SPDEF, SPECC1, ZNF71, CHRM1, ZNF534, HNRNPUL1, NPFFR1,
KISS1, NXF3, PTGER4, PCDHA9, EGFL6, LMO1, CD34, TRIM17, DLX3, FETUB, RUNX3, USP16, STK36, KIT, ANKRD53, PGBDF, PDS5A, IAH1, TFE3, DDX25, CXCL16, RTP1, MYOZ2, GIPC3, ELAVL2,
MNX1, SH2D6, BTNL2, LGI1, TRPM1, KLRK1, MAB21L2, ANKFN1, OR2A1, LCN12, CCDC120, ECM1, VAT1L, SLC45A2, H4C11, CARD19, ZNF878, UTS2B, DNTT, MOBP, TTLL9, HMOX1, PCDHB14, ZNF181, MYH15,
SAMD8, TCN1, KCNT1, CSNK1A1L, ADAM12, ADAT2, NTSR1, ACTA2, ZRSR2, ARMH2, SERPINA10, RNF180, SLC6A13, SPDYE11, BOLA2, PPEF2, RBM8A, BORCS5, PRMT2, GPX5, ATP6V0D2, JAG1, LRRCC1, KRT15, KNL1,
AREL1, RRAD, BTNL8, ASMT, FMOD, HABP2, ACTL10, TSPAN11, CYB5R4, S100A16, CPB2, OR2L2, TBX3, PTCRA, MCM7, PRSS50, HNF1B, INTS13, TMEM271, DYNLT2B, IL17D, SLC10A5, FAM90A1, ATP6V0E1, TRIM13,
APOO, FRMPD2, SUCO, PLCZ1, SRRD, INHBC, MS4A12, NPIPB8, RBL2, OCM2, SUN5, OSTN, KLHL27, PRICKLE4, TMEM150B, FPR2, AJM1, RSAD2, RXYLT1, PEMT, ANXA8, GGN, ABCC11, CDCP2, PLEKHM1,
WDR93, ARL14EPL, LINGO3, FAM43A, CFAP52, BEST3, MESP1, ACADL, CBLC, FANCD2OS, RBX1, TLX2, PRMT3, PKP1, MIP, CEBPA, LCP2, AMBP, VWA3B, IL19, CBX8, GOLGA6L7, LYPD5, FAM81B, YJU2B,
MRPL52, FGL1, SLC8A1, FN3KRP, SLC25A43, IQCF1, MC5R, DYTN, MYEOV, PRAP1, NOL7, TBC1D31, SGK2, FAM13A, TFDP2, TREH, JUND, UPB1, TIGAR, CHRNG, TBC1D28, DPEP2, CLPTM1L, FBLN7, MOCS2,
FPR1, CHST5, CLCF1, IRF5, PLGLB2, LGALS12, SRD5A2, SERPINB11, CNR2, BOLL, PDYN, ZFX, CRLF2, MAP4K2, AKR1B1, ART1, PLPP7, ZNF835, MUC6, HRH4, DMRTC1B, OR56A3, FAM181B, NR5A1, OR56A4,
LCTL, F2RL3, ADGB, SP110, PIR, TAS1R1, NUP42, PPP1R27, TRAPPC1, NUPR1, CCKBR, EPHB3, TIMD4, CYS1, OTOP2, ZNF365, CHTF8, TPPP, EIF5A2, VXN, GOLGA6L2, ZNF23, SCML2, PRG4, KASH5,
CXCL2, TMX1, NPR3, LRRC24, LRRC7, CHRNB3, BEX1, WEE2, ASB4, PDCD1, CCDC198, ADH1A, SIRT7, TRIM11, GAS2L1, C11orf16, AOC1, MED20, C1QTNF1, OTUD6B, LGALS1, TRIM72, GLUL, GRPEL1, SEC14L2,
SLC9B1, CBLIF, EXOC3L1, GREP1, CCNB1, TERB1, CREB3L2, XCL1, FBXO40, CTXN2, GABRA2, DNAAF6, CHRNA6, CTXND1, LAMC3, OR9Q1, DNAJC5G, BRDT, CYB5R2, GYPB, ABCB5, ST6GALNAC1, PLEKHG4B, LRRK2
